Carbidopa (monohydrate)_SW 1271
Homo sapiens, Harmonizome dataset Tahoe Therapeutics Tahoe 100M Perturbation Atlas

Carbidopa (monohydrate) perturbation in SW 1271 cell line (Tahoe Therapeutics)

Set type: drug perturbation
Association: gene-drug perturbation associations by differential expression of gene following drug perturbation
Measurement: gene expression by RNA-seq

Increased expression (100):
GAPDH, SMYD3, RTN4, P4HA1, UGCG, PRELID2, PNISR, STAT3, AKAP12, GOLGA4, TXNIP, CUL5, BIRC6, DERA, NDRG1, HNRNPA2B1, BAZ2A, PHC3, FNDC3B, CARD16, NBAS, PBX3, ANKRD12, NIPBL, FER,
STK38, KTN1, SMC4, PDGFA, SREK1, CCDC88A, KIAA1328, UBXN4, IFIH1, KPNB1, BRAF, ERC2, SCFD1, PPP4R4, ATM, CDCP1, SLCO4A1, FRYL, TAF1D, ANKHD1, SEC24A, TSC22D2, SBNO1, MBD5, ORC3,
GPHN, EPAS1, TMBIM6, MORF4L2, MAP3K2, PIBF1, ATXN3, C6orf62, ESYT2, BBX, PDPK1, PPP1CB, XRRA1, FNIP1, MEF2A, BCKDHB, UBE2G1, TBC1D32, IL6ST, MAP1LC3B, UACA, RSRC1, ITCH, TTBK2, HADHB,
ACAD11, ZNF292, BCAS3, ATF7IP, N4BP2L2, WDPCP, KIAA1958, TRPM7, AMBRA1, GIGYF2, SNX14, NKTR, PIK3C2A, PTBP3, ARL15, TAOK3, RANBP9, NBEAL1, FBXO28, CIB1, PIP5K1A, PAN3, PNN, RFC3, CFDP1

Decreased expression (100):
TMSB10, HSPA5, PTMA, LDHA, MACF1, THSD4, ANXA2, HNRNPU, FTH1, MBNL1, VCL, TRIO, NT5E, BZW1, AFDN, RPLP0, DST, CTNNB1, HSP90B1, SEMA4B, KCNMA1, AGAP1, ATG7, CANX, NPM1,
CSNK1A1, HSPA8, SEMA3A, NSD2, TNIP1, QKI, RACK1, NFE2L2, MAP1B, TPX2, FMNL2, ATP2A2, HSP90AA1, SVIL, PDIA6, PTPRK, NAMPT, IGFBP3, RPL36, SPTBN1, PHLDB2, PGK1, HNRNPK, FAM13B, BRD2,
RAB10, TNRC18, APBB2, TPI1, CTNNA1, TCF12, RAI14, RPS12, HILPDA, LPP, ATP1B3, SAMD4A, RAD51B, ZBTB20, AP2B1, FTL, CD9, YWHAZ, CD55, DENND5A, SIPA1L1, NEDD4L, RIOK3, NACA, ABI2,
INTS6, ZC3H11A, APOLD1, ZFAND3, POTEF, TOP2B, AHNAK, USP22, B2M, PALM2AKAP2, RPL35, PSMD1, PCNX2, ABTB2, MCTP1, BICD1, FBXO11, FCHO2, SERBP1, MBNL2, FMN1, EGFR, UQCRB, SMAD3, GLS2
